SOX2 KO HUMAN GSE59234 CREEDSID GENE 2956 DOWN
Homo sapiens, ChEA3 benchmark signatures

Content: genes that go down after a single transcription factor is knocked out, knocked down or overexpressed (GEO study)

Genes (257):
VHRT, PIM2, CIART, TLR4, FRMPD4, BNIP3, NLRP7, OC90, TERF1, DPPA5, STC2, CLEC6A, SHC3, DPPA4, FAM162B, KHDC3L, NR5A2, A4GALT, NPY1R, ZYG11A, CNTN1, GAD2, ERVW-1, ITGA6, NETO2,
SLC16A10, SLC23A2, RYR3, ZSCAN10, ERVH-4, SPOCK1, CAMKV, TRIM60, BRWD3, ARG1, PDZD4, IL37, RAB38, PTAR1, CRIPTO3, AK5, MIR31, CD24, PYGM, HTR1D, TRHDE-AS1, CRYBG1, HORMAD1, FXYD6, ATP6V1C2,
CRIPTO, PHC1, FGFR3, CD53, VSNL1, SP8, VASH2, VENTX, CADPS, CPT1A, SEPTIN6, KDM4C, ZNF578, HUS1, RPRM, VLDLR-AS1, USP32, PCOTH, STOM, TRIM64B, NANOGP1, DDIT4, CCL26, LHFPL4, NECAB1,
MAGEB2, CNKSR2, LRRN1, SLCO1C1, PRDM14, SOX14, IL13RA2, CGAS, KIF5A, GPR160, ZNF204P, CCDC169, ACBD7, AFF2, AASS, HSD17B6, ACOXL, ASRGL1, GRIK2, JADE1, MIR31HG, PARM1, SLCO1B3, PIK3AP1, LARP1B,
ST8SIA3, TRIML2, SLC4A8, FRAT2, SERPINF1, ETV5, FAM124A, GABRQ, GDF3, SCUBE2, ITPRID1, UTF1, DPYSL3, CLEC4D, NANOG, CD70, TOX, PLEKHA2, PLIN2, CTDSPL, PLAAT3, CALB1, ANO5, CDCA7L, FAM162A,
PLD1, ATP6V0A4, CEP170P1, FGD4, CNR2, TFCP2L1, SLC7A11, CACNA2D3, GLDC, AK4, DSTNP2, USP28, MYB, MYCT1, LRIG1, CCNA1, ZNF490, PTPRZ1, SLC66A3, SEMG1, FAM221A, GOLGA6C, LINC00189, TUBB4A, VSIG10,
TENT5B, TUBE1, GYG1, FBP1, CXCL16, DDX43, JAZF1, P4HA1, DNAI7, SOX2, SOX15, HELLS, NFE2L3, TIMP4, TET1, ABCA1, CLEC9A, RGS4, SHISA3, PRODH, HHLA1, SNORD64, CLC, SNORD116-2, EDNRB,
IL1A, NMNAT2, TNRC6C, PRKAR2B, ETV1, IQSEC2, RNF125, ERVK-4, REEP6, TFPI2, ZSWIM3, CXCL12, ZNF318, SNORD116-12, PRUNE2, GRIA1, ALDOC, FGF16, C1R, TBC1D23, PCDH18, AKAP1, TMT1A, SYT6, TRIM49D2,
ASNS, DPF1, ASH2L, MT1M, ZNF483, FGF4, JARID2, UNC119, ARSL, BRINP1, ENO2, FZD7, GPM6B, VLDLR, USP44, DEFB128, ZNF600, LRCH2, PITPNM2, MKRN1, ZNF296, DAZ2, TOX3, GPX2, CCDC80,
SLCO4C1, BARD1, EDIL3, SLC25A16, TLDC2, CAAP1, SGK1, ADGRV1, CNMD, TSPAN13, HESX1, FADS3, MYO5C, PRICKLE1, PAIP2B, NTN4, PIPOX, PSAT1, ACSBG1, TCF7L1, SCGB3A2, FAT4, CCDC172, SMPDL3B, EPHA7,
JAML, ZSCAN2, PAPSS2, FN3K, WDHD1, KLF4, MRAP2
